# BRD-K51575138_TPCA-1_MCF7_24_h_0.04_um

Organism: Homo sapiens
Source: Harmonizome dataset LINCS L1000 CMAP Signatures of Differentially Expressed Genes for Small Molecules
Set type: small molecule perturbation
Association: gene-small molecule associations by differential expression of gene following small molecule perturbation
Measurement: gene expression by L1000 assay

Increased expression (51):
1060P11.3, AEBP1, AKAP12, ALDH1A1, ANPEP, ARG2, BCL2L1, BCL6, BCL7A, CLU, COMT, CSTA, CXCL9, CYP1B1, EXT1, FADS1, FADS3, GDF15, GLDC, HIRA, HOXC6, HSPB8, HYOU1, LAT2, LRRC41,
LYZ, MME, NNMT, NPM1, NT5E, NUDT11, OSBPL10, PTK2, RARRES1, RETREG1, RND3, RRAS2, S100A8, SEL1L3, SERPINA5, SLC1A1, SPOCK1, TM9SF3, TMEM131L, TNFRSF11B, TPD52L1, TRIM22, TSPYL5, TYMS, ZBTB18,
ZMAT3

Decreased expression (35):
- AGR2 (anterior gradient 2, protein disulphide isomerase family member)
- BAALC (BAALC binder of MAP3K1 and KLF4)
- BPHL (biphenyl hydrolase like)
- CKB (creatine kinase B)
- COL4A5 (collagen type IV alpha 5 chain)
- CPS1 (carbamoyl-phosphate synthase 1)
- CRABP1 (cellular retinoic acid binding protein 1)
- DSG2 (desmoglein 2)
- DSP (desmoplakin)
- F3 (coagulation factor III, tissue factor)
- FCGBP (Fc gamma binding protein)
- IFITM1 (interferon induced transmembrane protein 1)
- KLF6 (KLF transcription factor 6)
- KRT20 (keratin 20)
- LAGE3 (L antigen family member 3)
- MAP7 (microtubule associated protein 7)
- MARCKS (myristoylated alanine rich protein kinase C substrate)
- MICAL2 (microtubule associated monooxygenase, calponin and LIM domain containing 2)
- MLPH (melanophilin)
- NUP62 (nucleoporin 62)
- PAEP (progestagen associated endometrial protein)
- PAICS (phosphoribosylaminoimidazole carboxylase and phosphoribosylaminoimidazolesuccinocarboxamide synthase)
- PCK1 (phosphoenolpyruvate carboxykinase 1)
- PIP (prolactin induced protein)
- PSMD10 (proteasome 26S subunit, non-ATPase 10)
- RPS5 (ribosomal protein S5)
- SFN (stratifin)
- SIRT3 (sirtuin 3)
- SKP1 (S-phase kinase associated protein 1)
- SOSTDC1 (sclerostin domain containing 1)
- TFAP2A (transcription factor AP-2 alpha)
- TTC3 (tetratricopeptide repeat domain 3)
- UGDH (UDP-glucose 6-dehydrogenase)
- UGT2B15 (UDP glucuronosyltransferase family 2 member B15)
- WT1 (WT1 transcription factor)
